Gene set: CPC006 A549 6H-cyt997-1.0
Species: Homo sapiens
Database: Enrichr library LINCS L1000 Chem Pert
Set type: genes differentially expressed after treatment with a drug or compound
Resource: https://clue.io/

Up-regulated or higher (37):
- CHMP1B (charged multivesicular body protein 1B)
- PHKB (phosphorylase kinase regulatory subunit beta)
- CLDN7 (claudin 7)
- CYB5B (cytochrome b5 type B)
- ARL2BP (ARF like GTPase 2 binding protein)
- ITFG2 (integrin alpha FG-GAP repeat containing 2)
- COPZ2 (coat protein complex I subunit zeta 2)
- FAM182B (family with sequence similarity 182 member B)
- ASMT (acetylserotonin O-methyltransferase)
- ARHGAP25 (Rho GTPase activating protein 25)
- BTNL3 (butyrophilin like 3)
- GLP2R (glucagon like peptide 2 receptor)
- DLEC1 (DLEC1 cilia and flagella associated protein)
- CHRNG (cholinergic receptor nicotinic gamma subunit)
- XBP1 (X-box binding protein 1)
- REX1BD (required for excision 1-B domain containing)
- ARFRP1 (ARF related protein 1)
- CERS4 (ceramide synthase 4)
- INF2 (inverted formin 2)
- IKBKB (inhibitor of nuclear factor kappa B kinase subunit beta)
- EZH2 (enhancer of zeste 2 polycomb repressive complex 2 subunit)
- XK (X-linked Kx blood group antigen, Kell and VPS13A binding protein)
- ALOX5AP (arachidonate 5-lipoxygenase activating protein)
- BCR (BCR activator of RhoGEF and GTPase)
- SH3BP5 (SH3 domain binding protein 5)
- FAM149B1 (family with sequence similarity 149 member B1)
- BRD4 (bromodomain containing 4)
- ALX3 (ALX homeobox 3)
- JPT2 (Jupiter microtubule associated homolog 2)
- ABCA5 (ATP binding cassette subfamily A member 5)
- NOS3 (nitric oxide synthase 3)
- NR4A3 (nuclear receptor subfamily 4 group A member 3)
- EIF2B3 (eukaryotic translation initiation factor 2B subunit gamma)
- SYK (spleen associated tyrosine kinase)
- CENPS (centromere protein S)
- HOMER2 (homer scaffold protein 2)
- EMC7 (ER membrane protein complex subunit 7)

Down-regulated or lower (23):
ADAMTS7, ANKRD12, BNC2, CALU, CD81, CDK16, CLN3, COX7B, CRYGA, EP300, GLRX, JMJD7, KRT18, OGDH, PLSCR2, PLXNA1, PROS1, PTK2B, RFPL2, RPL18, SLC22A1, SLC29A1, TMEM97
